Organism: Homo sapiens
Source: Harmonizome dataset CM4AI KOLF21J CRISPRi Gene Perturbation Atlas
Set type: gene perturbation
Association: gene-gene perturbation associations by differential expression of gene A following perturbation of gene B
Measurement: gene expression by RNA-seq

Increased expression (256):
AKR7L, NPSR1, FAM90A1, CD300A, SULT1A2, CIITA, OR52E8, CXCL1, ADAMTSL2, SFTPB, RPL3L, C1orf146, PDE7B, HBA1, SLC46A2, SPINK4, TMEM176B, GLUD2, NDST4, SOX18, BLK, CLEC19A, TMEM100, GJB5, OSBPL7,
C9orf152, MROH6, CYP27B1, KLLN, SP5, SPACA5, ITIH4, SLC22A7, SPAG6, ERAP2, CCDC87, CCDC83, RNASE6, HLA-DPA1, PTGS1, F2, PLK5, TCP11, GMNC, ADAT3, S100A1, LRRC61, ATOH8, CYP26A1, MPL,
MPO, ST8SIA4, SLC6A3, EXOC1L, FMO2, PDC, WDR64, FOXC1, TSPAN1, GPR37L1, DYNLRB2, HTR3E, LAMA4, GATA4, LTF, SRGN, AANAT, MAP3K4-AS1, H2BK1, OR52P1, SERTM2, IHO1, GBA1, PLAAT4, TLE7,
SELE, MCHR1, ST6GALNAC2, WDR93, GPR85, SECTM1, PTTG2, LOC390937, DNAI2, FRMD7, SLC22A14, P2RY2, PLVAP, PIGZ, CD274, PARP3, PPP2R5B, PRB4, PGLYRP2, CCR4, C6orf118, AWAT1, SCRT2, CD48, MAG,
VSX2, POLR2J2, CLDN5, DMP1, SLC6A2, MAP3K19, TRPC4AP, CLIC5, SCARF1, SLC22A24, RSAD2, GFI1B, PDZRN4, FNDC9, TIGIT, GFY, TBPL2, CALR3, SLCO2B1, ALDH1L1, AMN, PDCD1, HTR1B, CER1, BCO1,
NANOGNB, ANKRD61, S100Z, WFDC6, BTNL8, TREH, PAGE4, CBX8, CGB2, TTC9B, HCRT, PCDHGA7, BAHCC1, CRHR1, EXTL1, ALOXE3, NLRC5, IER5L, CSF3R, TGM1, DLEC1, GOLGA8N, STRADB, VPS13B, SDSL,
CNGB1, C10orf105, TTC36, OR52N1, MEIOB, DSPP, HIGD1C, FXYD2, UFSP1, ASCL2, LPO, CFP, SEZ6L, PPY, ALOX15B, DMRT2, KLHDC8A, NT5C1B, CTRB1, ABCA10, PLCD4, NUTM2D, ORM2, LRRC74A, CD80,
ROM1, PCDHAC1, PPP1R27, LAMP5, CLU, PHF21A, SHCBP1, SLC30A10, LRRC19, LMO2, STAU1, STK25, PTAFR, GHDC, PAPSS1, KPNB1, CSNK1G3, FETUB, CCDC121, NSL1, PAPLN, FBXW4, MTG1, PAPOLG, TWIST1,
B3GALT2, PPP2R5C, ATM, S100A16, SMIM10, SMAP2, CLEC16A, ASXL3, RASGEF1C, TNFAIP1, A2ML1, CEP104, IKBKG, POLR3F, NAMPT, C2orf76, CRIM1, MGAT1, HFM1, MT1X, SMARCAL1, KATNB1, PSMB6, PRR16, ATP1A3,
PLEKHA3, SOCS1, PLAG1, NUBP1, ZNF354C, DRC4, CCDC186, EFCAB7, TMSB15A, NEK5, FAM228B, SLC23A1, ARCN1, PPT1, TNK1, XPNPEP1, NELFB, SLITRK3, RSPH3, KLHL4, SCAND1, KAT8, MAL2, CBX5, PNPLA4,
UBE3A, ADCK1, GMCL1, SLC17A5, ZNF878, BRD8

Decreased expression (129):
- KYNU (kynureninase)
- CHRM1 (cholinergic receptor muscarinic 1)
- POTEJ (POTE ankyrin domain family member J)
- AXDND1 (axonemal dynein light chain domain containing 1)
- CMTM2 (CKLF like MARVEL transmembrane domain containing 2)
- DNAAF19 (dynein axonemal assembly factor 19)
- KCNAB3 (potassium voltage-gated channel subfamily A regulatory beta subunit 3)
- EBF3 (EBF transcription factor 3)
- FAM162B (family with sequence similarity 162 member B)
- TFEB (transcription factor EB)
- SLC14A2 (solute carrier family 14 member 2)
- SEMA3G (semaphorin 3G)
- SLC35D3 (solute carrier family 35 member D3)
- SYTL3 (synaptotagmin like 3)
- SMPDL3A (sphingomyelin phosphodiesterase acid like 3A)
- IFI6 (interferon alpha inducible protein 6)
- PLD5 (phospholipase D family member 5)
- HOMER1 (homer scaffold protein 1)
- DBH (dopamine beta-hydroxylase)
- CACNG3 (calcium voltage-gated channel auxiliary subunit gamma 3)
- ZNF396 (zinc finger protein 396)
- TNFRSF6B (TNF receptor superfamily member 6b)
- MYO7A (myosin VIIA)
- ACTG2 (actin gamma 2, smooth muscle)
- MAMSTR (MEF2 activating motif and SAP domain containing transcriptional regulator)
- PIGA (phosphatidylinositol glycan anchor biosynthesis class A)
- GRK7 (G protein-coupled receptor kinase 7)
- LECT2 (leukocyte cell derived chemotaxin 2)
- OPLAH (5-oxoprolinase, ATP-hydrolysing)
- ART4 (ADP-ribosyltransferase 4 (inactive) (Dombrock blood group))
- IP6K3 (inositol hexakisphosphate kinase 3)
- SIM1 (SIM bHLH transcription factor 1)
- RAG1 (recombination activating 1)
- SLC25A34 (solute carrier family 25 member 34)
- NPTXR (neuronal pentraxin receptor)
- GPR146 (G protein-coupled receptor 146)
- PCDHGA9 (protocadherin gamma subfamily A, 9)
- SLC7A10 (solute carrier family 7 member 10)
- GRAMD2A (GRAM domain containing 2A)
- MYL11 (myosin light chain 11)
- TEKTIP1 (tektin bundle interacting protein 1)
- ATP4A (ATPase H+/K+ transporting subunit alpha)
- PABPC1L2A (poly(A) binding protein cytoplasmic 1 like 2A)
- KLF5 (KLF transcription factor 5)
- SCT (secretin)
- TMEM204 (transmembrane protein 204)
- SCRN2 (secernin 2)
- GTSF1 (gametocyte specific factor 1)
- SPINK9 (serine peptidase inhibitor Kazal type 9)
- ARMC12 (armadillo repeat containing 12)
- TMED7 (transmembrane p24 trafficking protein 7)
- TEX11 (testis expressed 11)
- COL9A3 (collagen type IX alpha 3 chain)
- ADARB1 (adenosine deaminase RNA specific B1)
- FRRS1L (ferric chelate reductase 1 like)
- CFAP58 (cilia and flagella associated protein 58)
- HSP90AA1 (heat shock protein 90 alpha family class A member 1)
- TNFRSF1A (TNF receptor superfamily member 1A)
- SCAMP2 (secretory carrier membrane protein 2)
- MTA3 (metastasis associated 1 family member 3)
- C7orf78 (chromosome 7 open reading frame 78)
- ANKMY2 (ankyrin repeat and MYND domain containing 2)
- VEZF1 (vascular endothelial zinc finger 1)
- ANKHD1 (ankyrin repeat and KH domain containing 1)
- ANKRD17 (ankyrin repeat domain 17)
- PIF1 (PIF1 5'-to-3' DNA helicase)
- ESS2 (ess-2 spliceosome associated protein)
- SLC35D1 (solute carrier family 35 member D1)
- RNF212 (ring finger protein 212)
- A1BG (alpha-1-B glycoprotein)
- RAD18 (RAD18 E3 ubiquitin protein ligase)
- MEX3B (mex-3 RNA binding family member B)
- KIF25 (kinesin family member 25)
- GRWD1 (glutamate rich WD repeat containing 1)
- AMMECR1 (AMMECR nuclear protein 1)
- CNTFR (ciliary neurotrophic factor receptor)
- ABCB4 (ATP binding cassette subfamily B member 4)
- NOTO (notochord homeobox)
- UBE4B (ubiquitination factor E4B)
- RAI14 (retinoic acid induced 14)
- NBEA (neurobeachin)
- ZNF732 (zinc finger protein 732)
- DPP3 (dipeptidyl peptidase 3)
- GAR1 (GAR1 ribonucleoprotein)
- FRS2 (fibroblast growth factor receptor substrate 2)
- UEVLD (UEV and lactate/malate dehyrogenase domains)
- STX4 (syntaxin 4)
- SLC25A48 (solute carrier family 25 member 48)
- VPS39 (VPS39 subunit of HOPS complex)
- RPP40 (ribonuclease P/MRP subunit p40)
- CFAP92 (cilia and flagella associated protein 92 (putative))
- SCN8A (sodium voltage-gated channel alpha subunit 8)
- RNMT (RNA guanine-7 methyltransferase)
- ZGRF1 (zinc finger GRF-type containing 1)
- H3C4 (H3 clustered histone 4)
- AGA (aspartylglucosaminidase)
- FLRT1 (fibronectin leucine rich transmembrane protein 1)
- GCNT7 (glucosaminyl (N-acetyl) transferase family member 7)
- PDE6G (phosphodiesterase 6G)
- TMEM218 (transmembrane protein 218)
- IFNAR2 (interferon alpha and beta receptor subunit 2)
- CALM2 (calmodulin 2)
- SMG7 (SMG7 nonsense mediated mRNA decay factor)
- GUCD1 (guanylyl cyclase domain containing 1)
- RALGPS1 (Ral GEF with PH domain and SH3 binding motif 1)
- COA5 (cytochrome c oxidase assembly factor 5)
- TPGS2 (tubulin polyglutamylase complex subunit 2)
- POLR3E (RNA polymerase III subunit E)
- DLGAP2 (DLG associated protein 2)
- UBN2 (ubinuclein 2)
- ZNF500 (zinc finger protein 500)
- SNX7 (sorting nexin 7)
- BAD (BCL2 associated agonist of cell death)
- ABHD17A (abhydrolase domain containing 17A, depalmitoylase)
- CRLF1 (cytokine receptor like factor 1)
- TMEM240 (transmembrane protein 240)
- MUS81 (MUS81 structure-specific endonuclease subunit)
- PCIF1 (phosphorylated CTD interacting factor 1)
- WDHD1 (WD repeat and HMG-box DNA binding protein 1)
- SLC25A15 (solute carrier family 25 member 15)
- ZNF316 (zinc finger protein 316)
- TMEM132B (transmembrane protein 132B)
- ZBTB10 (zinc finger and BTB domain containing 10)
- RARG (retinoic acid receptor gamma)
- NUDC (nuclear distribution C, dynein complex regulator)
- SPRYD7 (SPRY domain containing 7)
- FOXN2 (forkhead box N2)
- PRX (periaxin)
- CUL5 (cullin 5)

Gene set: SUN2
Sad1 and UNC84 domain containing 2. SUN1 (MIM 607723) and SUN2 are inner nuclear membrane (INM) proteins that play a major role in nuclear-cytoplasmic connection by formation of a 'bridge' across the nuclear envelope, known as the LINC complex, via interaction with the conserved luminal KASH domain of nesprins (e.g., SYNE1; MIM 608441) located in the outer nuclear membrane (ONM). The LINC complex provides a direct connection between the nuclear lamina and the cytoskeleton, which contributes to nuclear positioning and cellular rigidity (summary by Haque et al., 2010 [PubMed 19933576]).[supplied by OMIM, Nov 2010] (NCBI Entrez Gene Database, 25777)
